Organism: Homo sapiens
Source: Harmonizome dataset LINCS L1000 CMAP Signatures of Differentially Expressed Genes for Small Molecules
Set type: small molecule perturbation
Association: gene-small molecule associations by differential expression of gene following small molecule perturbation
Measurement: gene expression by L1000 assay

Increased expression (74):
- H2AC6 (H2A clustered histone 6)
- KLHL24 (kelch like family member 24)
- BEX4 (brain expressed X-linked 4)
- MCOLN1 (mucolipin TRP cation channel 1)
- DLST (dihydrolipoamide S-succinyltransferase)
- MXI1 (MAX interactor 1, dimerization protein)
- RBP1 (retinol binding protein 1)
- SELENOP (selenoprotein P)
- ATP6V1D (ATPase H+ transporting V1 subunit D)
- 1060P11.3
- KRAS (KRas proto-oncogene, GTPase)
- ALDH1A1 (aldehyde dehydrogenase 1 family member A1)
- NLRP2 (NLR family pyrin domain containing 2)
- EGFL6 (EGF like domain multiple 6)
- TMEM176B (transmembrane protein 176B)
- DACH1 (dachshund family transcription factor 1)
- CALB1 (calbindin 1)
- TBX3 (T-box transcription factor 3)
- UGT2B28 (UDP glucuronosyltransferase family 2 member B28)
- SDC4 (syndecan 4)
- MFAP5 (microfibril associated protein 5)
- BCL6 (BCL6 transcription repressor)
- TIMP3 (TIMP metallopeptidase inhibitor 3)
- CTSB (cathepsin B)
- CXCL6 (C-X-C motif chemokine ligand 6)
- PRAME (PRAME nuclear receptor transcriptional regulator)
- H2BC5 (H2B clustered histone 5)
- IGFBP2 (insulin like growth factor binding protein 2)
- SPEN (spen family transcriptional repressor)
- NEDD4L (NEDD4 like E3 ubiquitin protein ligase)
- IFI27 (interferon alpha inducible protein 27)
- PLEKHA5 (pleckstrin homology domain containing A5)
- PCDH9 (protocadherin 9)
- INSR (insulin receptor)
- FASTKD5 (FASTK mitochondrial RNA regulator 5)
- FOLR1 (folate receptor alpha)
- SLC12A7 (solute carrier family 12 member 7)
- HYAL1 (hyaluronidase 1)
- TSPAN7 (tetraspanin 7)
- KIAA0232 (KIAA0232)
- ABAT (4-aminobutyrate aminotransferase)
- ACKR3 (atypical chemokine receptor 3)
- H2BC12 (H2B clustered histone 12)
- GATM (glycine amidinotransferase)
- GSTA1 (glutathione S-transferase alpha 1)
- RXYLT1 (ribitol xylosyltransferase 1)
- NACC2 (NACC family member 2)
- STK38L (serine/threonine kinase 38 like)
- TCF7L2 (transcription factor 7 like 2)
- SERPINE2 (serpin family E member 2)
- A2M (alpha-2-macroglobulin)
- STC2 (stanniocalcin 2)
- PPM1A (protein phosphatase, Mg2+/Mn2+ dependent 1A)
- NARS1 (asparaginyl-tRNA synthetase 1)
- ETNK1 (ethanolamine kinase 1)
- H2BC12L (H2B clustered histone 12 like)
- SAT1 (spermidine/spermine N1-acetyltransferase 1)
- MICB (MHC class I polypeptide-related sequence B)
- MMP10 (matrix metallopeptidase 10)
- TMED10 (transmembrane p24 trafficking protein 10)
- HBB (hemoglobin subunit beta)
- ANKRD10 (ankyrin repeat domain 10)
- KLF4 (KLF transcription factor 4)
- HCAR3 (hydroxycarboxylic acid receptor 3)
- CPT1A (carnitine palmitoyltransferase 1A)
- HMOX1 (heme oxygenase 1)
- GCLC (glutamate-cysteine ligase catalytic subunit)
- FGG (fibrinogen gamma chain)
- HMGCS2 (3-hydroxy-3-methylglutaryl-CoA synthase 2)
- IRS2 (insulin receptor substrate 2)
- AKR1C2 (aldo-keto reductase family 1 member C2)
- PARM1 (prostate androgen-regulated mucin-like protein 1)
- ACTR2 (actin related protein 2)
- RIOK3 (RIO kinase 3)

Decreased expression (145):
ACSL5 AKAP7 ALOX5AP AMIGO2 ANP32B ANP32E APOBEC3B AQP3 ATP5MC2 ATP8A1 AURKA BLMH BST2 C3 C7 CA12 CCL2 CCNA2 CCNB2 CCNG1 CD24 CDC20 CDC25B CDCA3 CDKN3
CENPA CENPE CENPF CENPU CHRDL1 CKS2 CLC CNIH4 CPM CX3CR1 CXCL14 DBI DEFB1 DEGS1 DENND2D EGFR EIF4A1 ENC1 FDFT1 FGFR2 FKBP11 GAS1 GLRX GPX3 GZMK
HMGB2 HNRNPA0 HNRNPH3 HOXB2 HOXB6 HOXB7 HPRT1 HSPA8 HSPB1 ID1 IGL IL7R IMPDH2 INTS3 JCHAIN KANK1 KCNS3 KIF20A KRT14 KRT23 KRT5 LAGE3 LAMP5 LDLR LOC100505650
LOX LPL LRP8 LRRC17 LTF LXN MAP3K5 MPZL2 MYBL1 MYC NDUFB6 NELL2 NNMT NPM1 NPY NUSAP1 NVL PAFAH1B3 PCLAF PLK1 PLN PLPP2 POLE2 PPIB PROM1
PTMA PTTG1 RARRES1 REEP1 RGS1 RIN2 RNASEH2A RPA3 RPL10 RPS21 RRM2 SCD SCGB1D2 SCGB2A1 SCGB2A2 SDC2 SERPINE1 SFN SLC1A1 SLC26A2 SLC7A5 SMC4 SNAP25 SPC25 SRSF6
SRSF7 STMN1 SYNCRIP TAF9B TFF3 TGFBR3 TM4SF1 TMPO TMPRSS3 TNIK TOP2A TOX3 TRAC TWF2 UAP1 UBE2S VLDLR VNN1 XBP1 ZWILCH

Gene set: BRD-K64800655_PHA-793887_SKBR3_24_h_3.33_um
